Organism: Homo sapiens
Source: Harmonizome dataset CM4AI KOLF21J CRISPRi Gene Perturbation Atlas
Set type: gene perturbation
Association: gene-gene perturbation associations by differential expression of gene A following perturbation of gene B
Measurement: gene expression by RNA-seq

Increased expression (235):
KLHL33, SPINK1, BTK, DNASE1L2, PDYN, EPPIN, SIRPB2, PDZD9, LRG1, XCL1, GYPB, HEATR9, FAM180A, ACTL10, CPNE6, HNF4A, NTRK1, XPNPEP2, HLX, HRH4, CD96, ALB, UCN, NUGGC, ARSF,
TRIM74, OIT3, TNFSF4, SLC22A6, ARSH, LHX6, TPH1, RASGRF1, G6PC2, PSD4, ANKRD30B, RNF39, TPPP, NLRP10, CD68, MAGED4, SOWAHB, S100A2, MUC22, ACOT12, RASSF6, CYP27B1, ETV2, CLEC2B, LRTM3,
TTLL13, ODAD1, GNGT2, UNC93A, MGAM, TCERG1L, PDC, RSPH4A, BDKRB1, WNT16, CCN3, SMIM40, LINC02268, RPS21-DT, MDFIC2, H3-7, H3C3, UBE2L5, TMEM225B, NFILZ, GARIN1A, CPLANE2, FCMR, OR51M1, GCSAM,
CLDN22, TCF23, NPFF, C1QL3, APOBEC1, SIM2, CYP3A4, SLC22A25, CBLN3, IRF4, TSPO2, VCX3B, IMPG2, TAF1L, GATA1, CLEC6A, PRDM6, ROPN1, WNT9B, NPIPB8, SHC4, IL1R1, PCDHB13, OR13A1, GRIN1,
RNF112, CFB, OXGR1, OR56A3, C18orf63, ZBP1, C11orf96, PRSS1, TCEA3, KCNK9, FNDC1, DMTN, SLFN12L, PRSS51, TIGD3, PDCD1, NBPF8, TBPL2, P2RX7, IL17REL, CXCR5, RNASE11, RBM24, GPR61, INCA1,
PRTN3, SLC38A8, CLEC4A, IFI35, SERPINB8, SP140L, FGG, MESP1, CFAP47, GOLGA6B, GOLGA6D, SLC52A1, LAIR1, CYS1, POU2AF1, COX7B2, TEKT2, TEX12, GOLGA8T, PPP1R3A, CEACAM20, POU3F2, CDCP2, AMER2, AMER3,
VTCN1, GH2, TAS2R41, CHAD, CETP, TMPRSS13, TMPRSS15, CEACAM21, CHRDL2, VWC2L, PRAM1, ABCA10, ABCA12, FCAR, CCDC174, MAPK8IP3, ACOT1, SERPINI2, NLRC4, NCAN, UPP2, PFKFB1, SLC44A4, TMEM240, PSPC1,
C19orf67, RAB40A, MTA1, DBR1, MKNK2, TTLL11, IGF1, PPFIA2, FAM234A, ORC2, GART, HSD17B7, ZNF622, ERCC5, POU2F2, AGO1, EMC4, BIRC6, GTPBP10, GNAO1, ERO1B, KCNG2, PCDH12, ZNF671, TUG1,
HDAC1, C17orf78, SLC35F1, FMC1, FAM234B, EEF1AKMT3, COL15A1, EPB41L5, ABCA7, RPRD2, SLC14A1, MFAP3, MDH2, ZNF883, GPC6, AURKAIP1, KPNA6, KYAT1, PTGIS, NDUFA7, POLR3A, MTMR9, SIRT7, PEX26, CBL,
LYRM4, VTI1A, CYB5R3, MTMR8, TMEM220, MMACHC, ELK3, PRPF38A, PACSIN2, PATL1

Decreased expression (113):
- RNASE1 (ribonuclease A family member 1, pancreatic)
- TMEM217 (transmembrane protein 217)
- ABCG4 (ATP binding cassette subfamily G member 4)
- MUSK (muscle associated receptor tyrosine kinase)
- VMAC (vimentin type intermediate filament associated coiled-coil protein)
- HSD3B7 (hydroxy-delta-5-steroid dehydrogenase, 3 beta- and steroid delta-isomerase 7)
- OR2B6 (olfactory receptor family 2 subfamily B member 6)
- NXPH3 (neurexophilin 3)
- CELF6 (CUGBP Elav-like family member 6)
- SLC28A1 (solute carrier family 28 member 1)
- ZNF324B (zinc finger protein 324B)
- PRSS27 (serine protease 27)
- FGF6 (fibroblast growth factor 6)
- LANCL3 (LanC like family member 3)
- TMC8 (transmembrane channel like 8)
- B3GNT9 (UDP-GlcNAc:betaGal beta-1,3-N-acetylglucosaminyltransferase 9)
- SHE (Src homology 2 domain containing E)
- ZNF829 (zinc finger protein 829)
- KYNU (kynureninase)
- ARHGAP20 (Rho GTPase activating protein 20)
- C6orf163 (chromosome 6 open reading frame 163)
- BTN1A1 (butyrophilin subfamily 1 member A1)
- CALY (calcyon neuron specific vesicular protein)
- LDLRAD2 (low density lipoprotein receptor class A domain containing 2)
- IRAG2 (inositol 1,4,5-triphosphate receptor associated 2)
- EPOP (elongin BC and polycomb repressive complex 2 associated protein)
- ACSS1 (acyl-CoA synthetase short chain family member 1)
- TTC22 (tetratricopeptide repeat domain 22)
- TTC29 (tetratricopeptide repeat domain 29)
- AJM1 (apical junction component 1 homolog)
- BATF2 (basic leucine zipper ATF-like transcription factor 2)
- PDE1C (phosphodiesterase 1C)
- LRRTM1 (leucine rich repeat transmembrane neuronal 1)
- SLCO2B1 (solute carrier organic anion transporter family member 2B1)
- ARHGEF38 (Rho guanine nucleotide exchange factor 38)
- OR2F1 (olfactory receptor family 2 subfamily F member 1)
- ELF4 (E74 like ETS transcription factor 4)
- FAM156A (family with sequence similarity 156 member A)
- HRK (harakiri, BCL2 interacting protein)
- MTCP1 (mature T cell proliferation 1)
- SOCS3 (suppressor of cytokine signaling 3)
- JMJD7 (jumonji domain containing 7)
- SULT1A3 (sulfotransferase family 1A member 3)
- BST1 (bone marrow stromal cell antigen 1)
- NBPF10 (NBPF member 10)
- IFT70A (intraflagellar transport 70A)
- TCL1A (TCL1 family AKT coactivator A)
- CD24 (CD24 molecule)
- INSC (INSC spindle orientation adaptor protein)
- PCOLCE2 (procollagen C-endopeptidase enhancer 2)
- CNBD1 (cyclic nucleotide binding domain containing 1)
- SELENOH (selenoprotein H)
- TGFB2 (transforming growth factor beta 2)
- CIDEB (cell death inducing DFFA like effector b)
- GPT2 (glutamic--pyruvic transaminase 2)
- COL12A1 (collagen type XII alpha 1 chain)
- RPS6KA1 (ribosomal protein S6 kinase A1)
- CHL1 (cell adhesion molecule L1 like)
- RP9 (RP9 pre-mRNA splicing factor)
- ADIPOR1 (adiponectin receptor 1)
- TIMM8B (translocase of inner mitochondrial membrane 8 homolog B)
- TAFAZZIN (tafazzin, phospholipid-lysophospholipid transacylase)
- DYNLT1 (dynein light chain Tctex-type 1)
- MRPL4 (mitochondrial ribosomal protein L4)
- FIGN (fidgetin, microtubule severing factor)
- POC1A (POC1 centriolar protein A)
- PEX11B (peroxisomal biogenesis factor 11 beta)
- UBE2D3 (ubiquitin conjugating enzyme E2 D3)
- WSB1 (WD repeat and SOCS box containing 1)
- TRPM6 (transient receptor potential cation channel subfamily M member 6)
- NDUFC1 (NADH:ubiquinone oxidoreductase subunit C1)
- SOCS7 (suppressor of cytokine signaling 7)
- NOP16 (NOP16 nucleolar protein)
- DDAH2 (DDAH family member 2, ADMA-independent)
- NPW (neuropeptide W)
- RAC2 (Rac family small GTPase 2)
- POLR2J (RNA polymerase II subunit J)
- DERL1 (derlin 1)
- APOBEC3F (apolipoprotein B mRNA editing enzyme catalytic subunit 3F)
- SYTL3 (synaptotagmin like 3)
- STAR (steroidogenic acute regulatory protein)
- MTCH1 (mitochondrial carrier 1)
- FBXO46 (F-box protein 46)
- CENPW (centromere protein W)
- SFR1 (SWI5 dependent homologous recombination repair protein 1)
- RPS2 (ribosomal protein S2)
- SCART1 (scavenger receptor family member expressed on T cells 1)
- PML (PML nuclear body scaffold)
- CFAP74 (cilia and flagella associated protein 74)
- NOS3 (nitric oxide synthase 3)
- NSMCE1 (NSE1 component of SMC5/6 complex)
- KLK13 (kallikrein related peptidase 13)
- DCTN6 (dynactin subunit 6)
- KIAA2013 (KIAA2013)
- EPAS1 (endothelial PAS domain protein 1)
- SP8 (Sp8 transcription factor)
- ZNF264 (zinc finger protein 264)
- TSPOAP1 (TSPO associated protein 1)
- SMPD2 (sphingomyelin phosphodiesterase 2)
- CDC26 (cell division cycle 26)
- ZNF266 (zinc finger protein 266)
- CEP68 (centrosomal protein 68)
- TCP11L1 (t-complex 11 like 1)
- BTBD7 (BTB domain containing 7)
- TK1 (thymidine kinase 1)
- TIPIN (TIMELESS interacting protein)
- GNB2 (G protein subunit beta 2)
- TFAP2C (transcription factor AP-2 gamma)
- ZNF592 (zinc finger protein 592)
- PTGES3L (prostaglandin E synthase 3 like)
- APOBEC3D (apolipoprotein B mRNA editing enzyme catalytic subunit 3D)
- MAP1LC3B (microtubule associated protein 1 light chain 3 beta)
- NUDCD1 (NudC domain containing 1)

Gene set: TMEM8B
transmembrane protein 8B.  (NCBI Entrez Gene Database, 51754)
